# vemurafenib DB08881 human GSE37441 sample 2563

Organism: Homo sapiens
Source: Enrichr library Drug Perturbations from GEO
Set type: genes differentially expressed after treatment with a drug or compound
Resource: http://www.ncbi.nlm.nih.gov/geo/

Up-regulated or higher (237):
ABCC2, ABHD10, ABHD5, ABHD6, ACBD3, ADHFE1, AHCYL2, AIF1L, AKAP11, AKAP12, ANGPTL7, ARMCX1, ARMCX2, ARRDC4, ASRGL1, ATAD2, ATG2A, ATOSA, ATP1B1, ATP2B4, BAAT, BEST1, BHLHE22, BHLHE41, BNC2,
BTBD10, BTG1, C16orf86, C19orf12, C1orf198, C1orf54, C21orf91, C21orf91-OT1, C9orf85, CCN3, CD109, CDC42EP4, CDCA2, CDKN1B, CHMP1B, CHODL, CHST3, CHSY3, CIC, CITED1, CKAP4, CLIC4, CLK1, CNFN, CNPPD1,
COBLL1, CTH, CTSK, CXXC5, CYB561A3, CYB5D2, DACT3, DBP, DCT, DEXI, DHRS11, DIPK1A, DIPK1C, DISP1, DSN1, DUSP3, DVL3, DYNC1I1, EBP, EDNRB, EFNA1, EPAS1, EPHX1, EPOR, EPS15,
EPS8, FAHD2B, FAM161A, FAM222A, FAM53B, FBXL7, FHOD3, FLVCR1-DT, FNBP1L, FSTL1, GADD45B, GAS1, GBP2, GCC1, GDPD5, GFOD1, GGA2, GNA13, GRAMD2B, GTF2F2, HACD1, HACL2, HBP1, HEY2, HPGD,
ID2, IGIP, IL17D, IRF4, IRS2, ITPKB, JADE2, KANK2, KCNJ13, KLF13, KLHDC8B, KLHL24, LOC146481, LPIN1, LXN, LYPD1, MAF, MAMLD1, MARCKS, MAST4, MEIS1, MSC, MST1, MTMR9LP, MTURN,
MXD4, MYB, MYL10, MYLIP, NAGLU, NAPEPLD, NARS2, NEK1, NFKBIA, NREP, NUP93, OCA2, OMG, OTX1, P2RX7, PAQR8, PER3, PHACTR1, PIGZ, PINK1, PLD1, PLEKHA7, PLP1, PNLIPRP3, PPM1H,
PPP2R5A, PRAME, PRDM7, PRICKLE2, PRKD1, PRUNE2, PTEN, RANBP17, RAP1GAP, RBAK, RINT1, RNF144B, RNF150, RNPC3, RPS6KC1, RRAGC, RSRP1, RTTN, S100A1, SCD, SDC4, SEMA3A, SEMA3C, SEMA6A, SESN1,
SETDB2, SH3PXD2A, SLC11A2, SLC16A10, SLC38A2, SLC7A5, SLCO4A1-AS1, SMAD6, SNAI2, SNRK, SOX4, SS18L1, ST6GALNAC2, ST7, STAM, STARD10, STARD5, STK32A, STON1, STOX2, STXBP5, STXBP6, TANGO2, TDRD3, TESK2,
TEX2, TFAP2A, TJP2, TLCD5, TM7SF3, TMEM117, TMEM138, TMTC1, TNS3, TOB1, TOLLIP, TP53INP1, TP53INP2, TRAK1, TRAK2, TRIM2, TRIM45, TRIM63, TRPM1, TSC22D1, TSC22D2, TSPAN10, TTYH3, TUBB2B, TXNIP,
TYMSOS, TYRP1, VAV3, VEPH1, WDFY1, ZBTB24, ZBTB41, ZEB2, ZFYVE19, ZNF280A, ZSCAN21, ZZZ3

Down-regulated or lower (362):
ABHD17C, ABTB2, ACSL3, ACVR1, ADAMTS9, ADM, ADO, ADORA2B, ADSS2, AEN, ALDH1A3, ANKRD37, ANKS1A, ANO4, APOLD1, ARHGEF2, ARMCX5, ARSG, B4GALT5, B4GALT6, BAG3, BCAR1, BCL6, BHLHE40, BIN3,
BRIX1, BYSL, C10orf90, C11orf68, C8orf58, CARD19, CCL20, CCL3L3, CCN2, CCND1, CD200, CDK5R1, CDK6, CEACAM1, CEBPB, CEMIP, CGAS, CHAMP1, CHCHD4, CHSY1, CMTM7, CMTM8, CNKSR3, COL7A1, CPN1,
CSK, CSNK1E, CSPG4, CTDSPL, CUEDC1, CXCL1, CXCL8, CYTH3, DAAM2, DBNDD1, DCBLD2, DDX21, DHX33, DKC1, DKK1, DLX1, DOCK9, DUSP14, DUSP4, DUSP5, DUSP6, E2F4, E2F5, EEIG2, EGR1,
EPHB1, ERICH1, ERRFI1, ESRRA, ETS2, ETV4, ETV5, ETV6, EVA1C, EXOSC2, EXOSC4, EXTL1, FAM107B, FAM78B, FAM86C1P, FAM86C2P, FAM86DP, FAM86HP, FAM89A, FASTKD4, FASTKD5, FAXC, FHOD1, FMN2, FNDC3B,
FOS, FOSL1, FOXC1, FRMD4A, FRMD6, FYCO1, GARRE1, GDF15, GEMIN4, GHR, GJB1, GLDC, GPAT3, GPR3, GRAMD4, GRK5, GRPEL1, GRWD1, GTPBP4, HES1, HEY1, HIBCH, HIF1A, HK2, HMOX1,
HOXB2, HSPA8, HTR7, IER3, IFNGR2, IGF2BP2, IL1B, IL1RAP, IL27RA, IMP3, INSIG2, INTS9, IRF2BPL, ITPRIP, JUN, KAT2A, KBTBD11, KCTD5, KLF9, KLHL36, KRI1, LDLR, LDLRAD3, LEF1, LEPROT,
LHX8, LMCD1, LONRF3, LPXN, LRATD2, LRWD1, LTV1, LYAR, LYSMD2, MAFF, MAK16, MAP1S, MAP3K1, MAP6D1, MARCKSL1, MAT2A, MC1R, MEGF10, MEIS3P1, MEX3C, MIDN, MIER2, MLKL, MRPL17, MRTO4,
MSANTD4, MT1A, MT2A, MTAP, MYC, NABP1, NAMPT, NDRG1, NEDD4L, NIBAN2, NIFK, NIP7, NMNAT1, NOCT, NOLC1, NOP16, NOP2, NPAT, NPC1, NRCAM, NRROS, PALS2, PFKFB3, PFKFB4, PHLDA1,
PHLDA2, PHLDA3, PLAT, PLAUR, PLEKHF1, PLPP3, POLR1C, POLR3G, POP7, POU3F2, PPAN, PPM1F, PPP1R14C, PPP1R15A, PPP1R18, PRAG1, PRMT2IP, PRNP, PRR5, PTPN12, PTPN14, PUS7, PXN, RAB17, RBM47,
RCAN1, RCC2, RGS1, RHOB, RHOJ, RIOX1, RIPOR2, RLF, RND3, RNF125, RNF126, RNF145, RNF182, RRP12, RRP1B, RRS1, RSL1D1, RUNX3, RYK, SACK1D, SAMD4A, SCHIP1, SERGEF, SERPINB2, SERPINB8,
SH2B3, SH3BP1, SH3TC1, SHROOM2, SHROOM3, SINHCAF, SIPA1L2, SLC15A4, SLC16A3, SLC16A6, SLC1A5, SLC20A1, SLC22A15, SLC25A19, SLC26A2, SLC2A1, SLC2A14, SLC2A3, SLC30A1, SLC35F2, SLC35G1, SLC43A3, SLC45A3, SLC4A7, SLC5A6,
SMAD3, SNAPC4, SNHG15, SNHG17, SNORA10, SNORA24, SNORA3B, SNORA6, SNORA64, SNORA67, SNORA70, SNORA73A, SNORA73B, SNORD11, SNORD12C, SNORD4A, SNORD56, SNRPB2, SNTB1, SOWAHC, SOX13, SPRED1, SPRED2, SPRY1, SPRY2,
SPRY4, SSH1, ST3GAL1, ST3GAL5, ST3GAL6, ST8SIA1, STAMBPL1, STK10, STK17B, SURF6, TANC1, TBC1D4, TDRD7, TENT5A, TEX10, TFAP2C, TFB1M, TFB2M, TGFBR3, TGFBRAP1, TMEM131, TMEM158, TMEM185B, TNFAIP3, TNFRSF12A,
TNFRSF14, TNFRSF21, TPST1, TRAF3IP2, TRIB2, TRIB3, TRIM51, TSHZ3, TSPAN14, TWNK, UAP1, UBALD2, UBASH3B, UBIAD1, UCK2, UCN2, UFSP1, URB2, USP36, USP53, VGF, WDR3, WDR36, WIPF1, WWC1,
WWTR1, YRDC, YTHDF2, ZCCHC24, ZHX3, ZMYND19, ZNF121, ZNF593, ZNF689, ZNF697, ZNF787, ZNF827

Study: GSE37441
